# CRCGN015_MCF10A_48H:F04

Organism: Homo sapiens
Source: Harmonizome dataset Carcinogenome Chemical Perturbation Carcinogenicity Signatures
Set type: small molecule perturbation
Association: gene-small molecule perturbation associations by differential expression of gene following small molecule perturbation
Measurement: gene expression by L1000 assay

BRD-K63993117 102.48 um perturbation at 48 h in MCF10A (Carcinogenome)

Increased expression (16):
COQ8A KDM5A SLC37A4 DDX3Y EXOSC4 KDM5D ADAT1 EIF1AY ZNF124 USP9Y ZNF573 KLHL21 WDR7 PLXDC2 POLI TXNL4B

Decreased expression (13):
CCNB1, ADH5, SMC1A, TM9SF3, HPRT1, UBA1, ANXA3, PRSS23, FOXO4, KDM5C, PUDP, PLS1, MSN
